Silenced gene: LKAAEAR1
Species: Homo sapiens
Database: CM4AI KOLF21J CRISPRi Gene Perturbation Atlas, Harmonizome

Up-regulated genes (310):
FXYD3 WNT5A VTN RAB32 DRD3 UAP1L1 TLCD2 FBXO47 DCAF4L1 HTD2 ANKS4B PLCB4 SMIM17 ABCC11 CD200 APBB1IP CLXN CYP26A1 CSAG3 UNC5A PDE7B LRRC56 ZNF10 CYP2F1 CCDC175
INSM1 IQCC ARHGAP25 PIP5KL1 ACTL8 LEP TEX19 CNGB1 SBK3 UPK3BL2 NPY PRSS38 LATS2 CCDC196 CCDC62 KLF1 PDE3A IFIH1 TTBK1 SH3TC2 ICAM5 CYP2A13 LONRF2 BRICD5 KCNJ9
XK CD200R1 RREB1 HSPD1 RHAG RGPD4 GLG1 SULT1A1 ACAA1 SLC26A7 SAXO5 PCDHA7 ITIH3 TAS2R60 RASSF6 PI16 NDUFA13 EPPK1 MTTP TRIM55 SLC45A1 DTHD1 SULT1C4 RASSF5 C10orf53
C11orf87 GABARAP PRPF38A DDX24 PADI4 PINLYP C11orf97 CBY3 ITIH4 N4BP2L2 ADGRF5 SIDT1 IP6K1 GLYATL2 IDO2 CYP4Z1 LANCL3 MMD2 LRRC58 AOC3 QTRT2 CCDC74B TMEM132D CCDC178 BTNL8
AWAT1 TSHR EPN2 TMEM54 WDR64 VCAN ZMYND10 CCDC74A SF3A2 PITX2 C20orf144 NOS3 SDCBP2 LMTK3 ATAT1 CD96 TEX29 CNTN5 HLA-DOB B4GALNT1 KLK14 EGFL8 LSMEM1 APOF KCNF1
EXOC1L MSH4 AMBP FAM167B TAF3 UBE2L5 FRMPD1 CST7 TMF1 ERGIC1 INHA SUN3 PAG1 CCDC154 TRMT11 RGS7 CRB1 REP15 FBLN7 HRH4 RAPGEF5 SH2D6 PBOV1 CNGA4 GFY
MUCL1 RAB8A TMEM31 TBXT ENDOD1 CCDC87 SPATA16 KIF19 GABRB2 SLC22A16 ADAMTSL3 ZKSCAN8 LRRK2 PCYT1A CYP7B1 FOXI2 ETV3L GALNTL5 PRDM16 TMEM86A CACNG2 AADACL3 SPMIP9 PROB1 EIF4E1B
GRID2 CYP26B1 AK8 NKX6-2 APBB1 SAMD15 SCIN PTK6 CYP3A4 H2BW2 MYH15 NEK9 FBXL22 MIA2 OR10A6 ALK LTBP2 MAB21L1 CIST1 LYL1 ADAM7 PRRT4 KCNA2 PKD1L1 SLC25A41
PRDM7 TRIM72 EPS8 CCDC38 HHIPL2 ADGRA2 CLSPN LAPTM4A POLDIP2 SLC28A2 PDZD9 GPD1 BTNL9 SRGAP1 C11orf42 PRPF3 PSMC1 H3C14 FAM240C NPPA HIGD1C CHAF1A C6orf163 MTHFD2L METTL1
SHISAL2A NIBAN3 ZNF804B SLC5A2 EFCAB12 LDB3 SMYD4 SHOX GRAP PALB2 PCDH12 DGKZ MDFIC2 NOD2 SRRM5 ENTPD7 VCX IGF1 ATP8A1 ABI3 CASR MPDU1 TAS2R41 MBOAT4 RAX
ADCK2 RGR CLDN1 DENND11 LARGE2 C16orf54 MYEOV ASB17 ILK ALG10 OPRK1 GLRA3 MMP13 SGCG HMGB1 CPNE5 GPA33 ITGB2 NR1I3 CLPTM1 NFATC1 DYTN AKR1C2 MRPL15 FOXK2
LOC124903233 AMDHD1 PRKAR2B CATSPER3 MRC1 WAS RGL3 OR2L2 SPACDR ANKRD33 SLC30A10 FASTKD2 MS4A4E RUNX3 HTR7 FRMPD4 ADGRG3 CPLX4 BIRC3 NMBR HAUS5 NPIPB8 TMEM179 ADAM2 TMEM217
COXFA4L3 PTPRH NICOL1 GABRR2 GDPD5 UBAP1 BIK PRPF40B SPDYE9 POM121L2
